Organism: Homo sapiens
Source: Enrichr library LINCS L1000 Chem Pert
Set type: genes differentially expressed after treatment with a drug or compound
Resource: https://clue.io/

Up-regulated or higher (56):
- COMMD8 (COMM domain containing 8)
- UGCG (UDP-glucose ceramide glucosyltransferase)
- GYS1 (glycogen synthase 1)
- NRG1 (neuregulin 1)
- SH3BP5 (SH3 domain binding protein 5)
- CDC42EP4 (CDC42 effector protein 4)
- ABCF2 (ATP binding cassette subfamily F member 2)
- BRD3OS (BRD3 opposite strand)
- FUS (FUS DNA/RNA binding protein)
- IL16 (interleukin 16)
- APOE (apolipoprotein E)
- MPP3 (MAGUK p55 scaffold protein 3)
- ANKRA2 (ankyrin repeat family A member 2)
- ACAD8 (acyl-CoA dehydrogenase family member 8)
- COL4A3 (collagen type IV alpha 3 chain)
- PRPF18 (pre-mRNA processing factor 18)
- CEP76 (centrosomal protein 76)
- ABCC5 (ATP binding cassette subfamily C member 5)
- AQP7 (aquaporin 7)
- ZXDC (ZXD family zinc finger C)
- BTD (biotinidase)
- TMEM230 (transmembrane protein 230)
- ADRA1A (adrenoceptor alpha 1A)
- CHD8 (chromodomain helicase DNA binding protein 8)
- COPZ1 (coat protein complex I subunit zeta 1)
- CYLD (CYLD lysine 63 deubiquitinase)
- MARS1 (methionyl-tRNA synthetase 1)
- ZXDB (zinc finger X-linked duplicated B)
- OGFRL1 (opioid growth factor receptor like 1)
- LAMP5 (lysosome associated membrane protein 5)
- CD44 (CD44 molecule (IN blood group))
- PNP (purine nucleoside phosphorylase)
- TAF1A (TATA-box binding protein associated factor, RNA polymerase I subunit A)
- H2BC8 (H2B clustered histone 8)
- BAZ2A (bromodomain adjacent to zinc finger domain 2A)
- LMO4 (LIM domain only 4)
- CCL17 (C-C motif chemokine ligand 17)
- UBQLN2 (ubiquilin 2)
- FOXC2 (forkhead box C2)
- CACNA2D2 (calcium voltage-gated channel auxiliary subunit alpha2delta 2)
- LHX1 (LIM homeobox 1)
- NEUROG3 (neurogenin 3)
- KCNA3 (potassium voltage-gated channel subfamily A member 3)
- CPD (carboxypeptidase D)
- ALG12 (ALG12 alpha-1,6-mannosyltransferase)
- AKIRIN2-AS1
- PPP2R3C (protein phosphatase 2 regulatory subunit B''gamma)
- APOOL (apolipoprotein O like)
- ASMTL (acetylserotonin O-methyltransferase like)
- AKR1A1 (aldo-keto reductase family 1 member A1)
- OGFOD1 (2-oxoglutarate and iron dependent oxygenase domain containing 1)
- NPR1 (natriuretic peptide receptor 1)
- BTN3A3 (butyrophilin subfamily 3 member A3)
- ACAA2 (acetyl-CoA acyltransferase 2)
- NEU2 (neuraminidase 2)
- CEP104 (centrosomal protein 104)

Down-regulated or lower (53):
- ABCG1 (ATP binding cassette subfamily G member 1)
- ACTB (actin beta)
- AUP1 (AUP1 lipid droplet regulating VLDL assembly factor)
- BABAM2 (BRISC and BRCA1 A complex member 2)
- BCAR3 (BCAR3 adaptor protein, NSP family member)
- BZW1 (basic leucine zipper and W2 domains 1)
- CALCRL (calcitonin receptor like receptor)
- CALM1 (calmodulin 1)
- CASKIN2 (CASK interacting protein 2)
- CCDC92 (coiled-coil domain containing 92)
- CCL5 (C-C motif chemokine ligand 5)
- CD6 (CD6 molecule)
- CD8B (CD8 subunit beta)
- CDK16 (cyclin dependent kinase 16)
- CDK4 (cyclin dependent kinase 4)
- CDKN1A (cyclin dependent kinase inhibitor 1A)
- CELA2B (chymotrypsin like elastase 2B)
- CES3 (carboxylesterase 3)
- CNOT4 (CCR4-NOT transcription complex subunit 4)
- CXCL9 (C-X-C motif chemokine ligand 9)
- DECR1 (2,4-dienoyl-CoA reductase 1)
- DHX9 (DExH-box helicase 9)
- DNASE2 (deoxyribonuclease 2, lysosomal)
- DUSP3 (dual specificity phosphatase 3)
- EEF1D (eukaryotic translation elongation factor 1 delta)
- EGFR (epidermal growth factor receptor)
- EHMT1 (euchromatic histone lysine methyltransferase 1)
- ESR1 (estrogen receptor 1)
- ESRRA (estrogen related receptor alpha)
- FMO2 (flavin containing dimethylaniline monoxygenase 2)
- FOLH1 (folate hydrolase 1)
- GAP43 (growth associated protein 43)
- GRN (granulin precursor)
- HADHB (hydroxyacyl-CoA dehydrogenase trifunctional multienzyme complex subunit beta)
- IL17RC (interleukin 17 receptor C)
- KHDC4 (KH domain containing 4, pre-mRNA splicing factor)
- KIF14 (kinesin family member 14)
- LBR (lamin B receptor)
- LSR (lipolysis stimulated lipoprotein receptor)
- MYL9 (myosin light chain 9)
- NOP14-AS1 (NOP14 antisense RNA 1)
- PGGHG (protein-glucosylgalactosylhydroxylysine glucosidase)
- PIP4K2B (phosphatidylinositol-5-phosphate 4-kinase type 2 beta)
- PSME2 (proteasome activator subunit 2)
- RBM15B (RNA binding motif protein 15B)
- RFX5 (regulatory factor X5)
- TACC2 (transforming acidic coiled-coil containing protein 2)
- TM9SF3 (transmembrane 9 superfamily member 3)
- TMEM109 (transmembrane protein 109)
- TOPBP1 (DNA topoisomerase II binding protein 1)
- UFM1 (ubiquitin fold modifier 1)
- ZNF132 (zinc finger protein 132)
- ZNF586 (zinc finger protein 586)

Gene list: CPC013 MCF7 24H-BRD-K15107389-10.0
